Set: triamterene-1861
Species: Homo sapiens
Database: Harmonizome dataset CMAP Signatures of Differentially Expressed Genes for Small Molecules
Set type: small molecule perturbation
Association: gene-small molecule associations by differential expression of gene following small molecule perturbation
Measurement: gene expression by microarray

Increased expression (100):
- RPL18 (ribosomal protein L18)
- ACTR5 (actin related protein 5)
- LAT2 (linker for activation of T cells family member 2)
- MLLT10 (MLLT10 histone lysine methyltransferase DOT1L cofactor)
- RIN3 (Ras and Rab interactor 3)
- MYO19 (myosin XIX)
- TM4SF5 (transmembrane 4 L six family member 5)
- NXF2 (nuclear RNA export factor 2)
- FAM131A (family with sequence similarity 131 member A)
- RAD52 (RAD52 DNA repair protein)
- PRDX2 (peroxiredoxin 2)
- OAS2 (2'-5'-oligoadenylate synthetase 2)
- TCP10L3 (t-complex 10 like 3 (pseudogene))
- MAP2K3 (mitogen-activated protein kinase kinase 3)
- CACYBP (calcyclin binding protein)
- KMT2A (lysine methyltransferase 2A)
- TSPYL2 (TSPY like 2)
- DNAJA4 (DnaJ heat shock protein family (Hsp40) member A4)
- PIN4 (peptidylprolyl cis/trans isomerase, NIMA-interacting 4)
- AEN (apoptosis enhancing nuclease)
- TNFRSF8 (TNF receptor superfamily member 8)
- CHST8 (carbohydrate sulfotransferase 8)
- PTN (pleiotrophin)
- FOXP3 (forkhead box P3)
- GIT1 (GIT ArfGAP 1)
- RTEL1 (regulator of telomere elongation helicase 1)
- AOPEP (aminopeptidase O (putative))
- CSNK1E (casein kinase 1 epsilon)
- SH2D2A (SH2 domain containing 2A)
- ZNF667 (zinc finger protein 667)
- MAP7 (microtubule associated protein 7)
- SYNJ1 (synaptojanin 1)
- ERN2 (endoplasmic reticulum to nucleus signaling 2)
- PVR (PVR cell adhesion molecule)
- ZNF710 (zinc finger protein 710)
- SIGLEC7 (sialic acid binding Ig like lectin 7)
- FZR1 (fizzy and cell division cycle 20 related 1)
- KAT6B (lysine acetyltransferase 6B)
- GK (glycerol kinase)
- PROS1 (protein S)
- PLXNA1 (plexin A1)
- NFKBIB (NFKB inhibitor beta)
- NR4A1 (nuclear receptor subfamily 4 group A member 1)
- ANKH (ANKH inorganic pyrophosphate transport regulator)
- LOC399491
- PDLIM7 (PDZ and LIM domain 7)
- SUGP1 (SURP and G-patch domain containing 1)
- PAFAH2 (platelet activating factor acetylhydrolase 2)
- ABHD2 (abhydrolase domain containing 2, acylglycerol lipase)
- GRPR (gastrin releasing peptide receptor)
- DEAF1 (DEAF1 transcription factor)
- TAS2R10 (taste 2 receptor member 10)
- TRDMT1 (tRNA aspartic acid methyltransferase 1)
- RSU1 (Ras suppressor protein 1)
- IGFBP5 (insulin like growth factor binding protein 5)
- SMURF1 (SMAD specific E3 ubiquitin protein ligase 1)
- SSTR5 (somatostatin receptor 5)
- GOSR2 (golgi SNAP receptor complex member 2)
- LOC390998
- RPL35A (ribosomal protein L35a)
- RET (ret proto-oncogene)
- KIF1A (kinesin family member 1A)
- TTC38 (tetratricopeptide repeat domain 38)
- PCGF2 (polycomb group ring finger 2)
- RAP1GAP (RAP1 GTPase activating protein)
- RBFOX2 (RNA binding fox-1 homolog 2)
- DGCR11 (DiGeorge syndrome critical region gene 11)
- SFTPB (surfactant protein B)
- CD6 (CD6 molecule)
- SMAD3 (SMAD family member 3)
- PARD3 (par-3 family cell polarity regulator)
- EXOSC1 (exosome component 1)
- TXNL4A (thioredoxin like 4A)
- THBS1 (thrombospondin 1)
- SIRT5 (sirtuin 5)
- ITGA10 (integrin subunit alpha 10)
- CUX2 (cut like homeobox 2)
- HIPK2 (homeodomain interacting protein kinase 2)
- MTAP (methylthioadenosine phosphorylase)
- MED16 (mediator complex subunit 16)
- ZNF174 (zinc finger protein 174)
- CYB561 (cytochrome b561)
- PRR5 (proline rich 5)
- BMP15 (bone morphogenetic protein 15)
- DHX34 (DExH-box helicase 34)
- KLF3 (KLF transcription factor 3)
- XDH (xanthine dehydrogenase)
- CRYBG2 (crystallin beta-gamma domain containing 2)
- BBC3 (BCL2 binding component 3)
- SPR (sepiapterin reductase)
- R3HCC1L (R3H domain and coiled-coil containing 1 like)
- CXCL10 (C-X-C motif chemokine ligand 10)
- PAQR6 (progestin and adipoQ receptor family member 6)
- JMJD4 (jumonji domain containing 4)
- CSF2RA (colony stimulating factor 2 receptor subunit alpha)
- CDH8 (cadherin 8)
- BCAP29 (B cell receptor associated protein 29)
- BMAL1 (basic helix-loop-helix ARNT like 1)
- CRABP2 (cellular retinoic acid binding protein 2)
- ARMC7 (armadillo repeat containing 7)

Decreased expression (99):
ADRB2, AMIGO2, ARHGEF3, ASPM, AZI2, C3, CCNB1, CD52, CD82, CDC20, CDCA3, CENPC, CENPE, CGREF1, CORO7, CREB3, CYBA, DEPDC1, DLGAP5, DNASE1L1, DNMT3B, ECT2, EPHX1, FBXO3, FN3KRP,
GPR63, GTF3C3, H2AC25, HDAC4, HMMR, IPO8, ITGA2, KIAA0753, KIF11, KIF14, KIF20A, KIF20B, KIF23, LAIR2, LIMD2, LZTR1, MAPKBP1, MMP2, MON1B, MRM1, MTERF1, NACC2, NCAPH, NDUFAF7, NHEJ1,
NHERF1, NISCH, ODF2, PAFAH1B2, PARPBP, PDLIM2, PFAS, PHC1, PIP4K2C, PLK1, POR, PRKAR2B, PRPSAP1, PRRG4, PSRC1, RABL6, RARS1, RETN, RPUSD2, SCML1, SHARPIN, SND1-IT1, SNHG20, SNX15, SPDL1,
SPON2, ST3GAL1, SUPT3H, TEC, TMEM14A, TPRA1, TRIM25, TRPV2, TTC33, TUBA3C, UBE2S, VPS54, ZFTA, ZNF232, ZNF248, ZNF280D, ZNF552, ZNF576, ZNF587, ZNF606, ZNF611, ZNF652, ZNF675, ZW10
